CPC015 MCF7 24H-terfenadine-10.0
Homo sapiens, Enrichr library LINCS L1000 Chem Pert

Set type: genes differentially expressed after treatment with a drug or compound
Resource: https://clue.io/

Up-regulated or higher (109):
- ACTL8 (actin like 8)
- PTGES (prostaglandin E synthase)
- ARHGAP19 (Rho GTPase activating protein 19)
- PLS1 (plastin 1)
- ETV2 (ETS variant transcription factor 2)
- NOTCH1 (notch receptor 1)
- AASS (aminoadipate-semialdehyde synthase)
- IGF1R (insulin like growth factor 1 receptor)
- APRT (adenine phosphoribosyltransferase)
- DNMT3L (DNA methyltransferase 3 like)
- ZNF783 (zinc finger protein 783)
- CACNA1D (calcium voltage-gated channel subunit alpha1 D)
- C5 (complement C5)
- DSG2 (desmoglein 2)
- BET1 (Bet1 golgi vesicular membrane trafficking protein)
- COL2A1 (collagen type II alpha 1 chain)
- CAV2 (caveolin 2)
- ACTL6B (actin like 6B)
- LUM (lumican)
- ATP6V1C1 (ATPase H+ transporting V1 subunit C1)
- EPOR (erythropoietin receptor)
- ATP11B (ATPase phospholipid transporting 11B (putative))
- ARHGAP22 (Rho GTPase activating protein 22)
- CEP72 (centrosomal protein 72)
- ADAMTS7 (ADAM metallopeptidase with thrombospondin type 1 motif 7)
- UBQLN2 (ubiquilin 2)
- CAV3 (caveolin 3)
- EPHX2 (epoxide hydrolase 2)
- ADARB1 (adenosine deaminase RNA specific B1)
- PTPN22 (protein tyrosine phosphatase non-receptor type 22)
- PRG4 (proteoglycan 4)
- ZNHIT2 (zinc finger HIT-type containing 2)
- PTK2B (protein tyrosine kinase 2 beta)
- HNRNPH2 (heterogeneous nuclear ribonucleoprotein H2)
- TEFM (transcription elongation factor, mitochondrial)
- CA14 (carbonic anhydrase 14)
- AMACR (alpha-methylacyl-CoA racemase)
- EPN2 (epsin 2)
- MAPRE3 (microtubule associated protein RP/EB family member 3)
- GAR1 (GAR1 ribonucleoprotein)
- BIRC2 (baculoviral IAP repeat containing 2)
- AKR1C2 (aldo-keto reductase family 1 member C2)
- CLN5 (CLN5 lysosomal BMP synthase)
- ZWILCH (zwilch kinetochore protein)
- DPT (dermatopontin)
- PNP (purine nucleoside phosphorylase)
- HDAC6 (histone deacetylase 6)
- SORBS3 (sorbin and SH3 domain containing 3)
- CBLL1 (Cbl proto-oncogene like 1)
- EN1 (engrailed homeobox 1)
- CCR9 (C-C motif chemokine receptor 9)
- LRP3 (LDL receptor related protein 3)
- GATD3 (glutamine amidotransferase class 1 domain containing 3)
- ADCY2 (adenylate cyclase 2)
- CA4 (carbonic anhydrase 4)
- PLCE1 (phospholipase C epsilon 1)
- B9D2 (B9 domain containing 2)
- CBFA2T2 (CBFA2/RUNX1 partner transcriptional co-repressor 2)
- BHLHE40 (basic helix-loop-helix family member e40)
- CPD (carboxypeptidase D)
- NABP1 (nucleic acid binding protein 1)
- LMO4 (LIM domain only 4)
- ZWINT (ZW10 interacting kinetochore protein)
- ZC3H7B (zinc finger CCCH-type containing 7B)
- CYP2A7 (cytochrome P450 family 2 subfamily A member 7)
- CAPN7 (calpain 7)
- GRM5 (glutamate metabotropic receptor 5)
- MRM2 (mitochondrial rRNA methyltransferase 2)
- EDEM1 (ER degradation enhancing alpha-mannosidase like protein 1)
- PRX (periaxin)
- APOC1 (apolipoprotein C1)
- GDI2 (GDP dissociation inhibitor 2)
- ARID5B (AT-rich interaction domain 5B)
- VWA7 (von Willebrand factor A domain containing 7)
- CACYBP (calcyclin binding protein)
- APOE (apolipoprotein E)
- ASRGL1 (asparaginase and isoaspartyl peptidase 1)
- ADH5 (alcohol dehydrogenase 5 (class III), chi polypeptide)
- CEP76 (centrosomal protein 76)
- BATF (basic leucine zipper ATF-like transcription factor)
- EIF1AX (eukaryotic translation initiation factor 1A X-linked)
- PLPBP (pyridoxal phosphate binding protein)
- NAXD (NAD(P)HX dehydratase)
- TAF1D (TATA-box binding protein associated factor, RNA polymerase I subunit D)
- AP2S1 (adaptor related protein complex 2 subunit sigma 1)
- CCL25 (C-C motif chemokine ligand 25)
- FUS (FUS DNA/RNA binding protein)
- PSMA7 (proteasome 20S subunit alpha 7)
- OGT (O-linked N-acetylglucosamine (GlcNAc) transferase)
- DICER1 (dicer 1, ribonuclease III)
- UCP3 (uncoupling protein 3)
- CFP (complement factor properdin)
- ARHGAP35 (Rho GTPase activating protein 35)
- MTCL1 (microtubule crosslinking factor 1)
- GTF2H3 (general transcription factor IIH subunit 3)
- EP400 (E1A binding protein p400)
- CLPX (caseinolytic mitochondrial matrix peptidase chaperone subunit X)
- CALU (calumenin)
- CARMIL1 (capping protein regulator and myosin 1 linker 1)
- LAP3 (leucine aminopeptidase 3)
- IER3 (immediate early response 3)
- CCDC144A (coiled-coil domain containing 144A)
- HSD17B11 (hydroxysteroid 17-beta dehydrogenase 11)
- PROS1 (protein S)
- EDA (ectodysplasin A)
- ITGB5 (integrin subunit beta 5)
- AK2 (adenylate kinase 2)
- ARHGAP33 (Rho GTPase activating protein 33)
- SLC27A3 (solute carrier family 27 member 3)

Down-regulated or lower (60):
AAGAB, ACTB, ADAM3A, ADAM5, ADGRE3, ALAD, ALOX12, ALOX12B, AMD1, AMH, ANKHD1, ANKLE2, ANXA3, ARL1, ARMC8, ASPH, ATG9A, ATP6V1D, BCL6, CDC16, CDH18, CDKL5, CES3, CHD9, CLSTN1,
CNOT4, COX5B, CYP2C9, DAXX, DBN1, DCAKD, DEGS1, DUSP3, EED, FERMT2, FOLH1, FXYD3, GAS7, GFI1B, GML, GNAS, GPX7, GUCY1A2, H2AC6, HAMP, ISL1, JMJD6, KIFBP, LAGE3, LSR,
MYL9, PTPN21, PTPRC, RFC2, SACK1E, STAT5B, STMN1, TGFBR2, TIMM17B, ZC2HC1C
